Organism: Rattus norvegicus
Source: Enrichr library Drug Perturbations from GEO 2014
Set type: genes differentially expressed after treatment with a drug or compound
Resource: http://www.ncbi.nlm.nih.gov/geo/

Up-regulated or higher (895):
Clptm1, Aspn, Rgs4, Map7d1, Scn1b, Osbp, Ran, Msln, Gabbr1, Ctsd, Ttc7b, Mcam, Bzw1, S100a6, Cdkn2c, Sucla2, Pole3, Abhd1, Pole4, Ndufa10, Atp5pf, LOC100360507, Lrrc58, Cisd1, Ppp2ca,
Dcaf6, Nop10, Dram2, Gpm6a, Ywhab, Pmpcb, Pdcd6ip, Als2, Col18a1, Krcc1, Ldhb, Pdk4, Atg3, Cpt1b, Aig1, Col3a1, Homer2, RT1-S3, Timm13, Acp1, Slc5a6, Akap12, Npdc1, Tmem50b, Gadd45gip1,
Ndufb9, Nedd4, Acadvl, Morf4l1, Sort1, Fam120a, Taok1, Fkbp5, Psmd2, Lrrc39, Cdr2, Eif2s2, Eif4ebp1, Cdc50a, Rtn4, Tspo, Cd48, Usp12, Nme2, Tmem126a, Capns1, Phb2, Clic4, Ndufa3, Ifitm3,
Uqcrc2, Dpt, Hyal2, Ilrun, Cox6b1, Atp5f1e, Tex261, Plin2, Pgam1, Ndufc1, Glce, Irak1, Cycs, Ifi30, Pptc7, Uqcrh, Rps27a, Idh3g, Agpat2, C1h19orf12, Trpm7, Canx, Ccny, Tlcd3b, Eln,
Fxyd3, Ndufv2, Mtfr1l, Aco2, Tmem259, Vcl, Cdh11, Lmbrd1, Psmb3, Chchd10, Snrpc, Crtac1, Samm50, Ctps2, Commd9, Ppp2r5b, Eid1, mt-Nd2, Rtn3, Scoc, Mif4gd, Npy, Eef2, Mrpl11, Tnfrsf11b,
Asns, Hsd17b10, Mtarc2, Lactb2, Col4a1, Tnrc6a, Eci2, Adrb3, Nr1h3, Nudt18, Dld, Reep5, Cdc42ep2, Uqcrc1, Alb, Grcc10, Plin1, Phf5a, Nup98, Atp1a2, Wbp1, Rabac1, Atrnl1, Rbp7, Prkci,
Tmsb10, Prps1, Hes5, Csad, Hacl2, Mme, Uqcrb, Mt2, Chchd6, Hbbl1, Ndufa9, Pa2g4, Chuk, Ndufb6, Ddx1, Vegfd, Tspan14, Slc16a1, Psmd8, Fgl2, Atp6v0e1, Mrps22, Ogn, Alox5ap, Cyc1,
Csnk2b, Mgst1, Tsc22d1, Sidt2, Pkm, Cyb5b, Mrpl53, Acads, Fdps, Mrpl12, Phb1, Higd1a, Acadl, Piezo1, Ndufa6, Hadha, Cavin2, Zwint, Fkbp9, Ndufb5, Acp5, Nedd8, FAM213A, Tspan18, Dgat1,
Iscu, Psmb5, Stmp1, Ndufa8, Ptms, Rt1-ec2, Tomm6, Gsk3a, Crat, Aqp7, Acat2, Klhdc2, Ppp1ca, Plpp5, Retsat, Ndufb3, Hsd17b12, Lyplal1, Slc1a5, Irgq, Acly, Uqcr10, Coxfa4, Atrn, Rpl30,
Hsd17b4, Elovl6, Megf6, Acaa1b, Rbpms2, Emp1, Cfb, Eif4g2, Arf1, Mmd, Mtarc1, Emc6, Pafah1b1, Ppa1, Echs1, Nkain4, Irf2bp1, Rdh11, Ackr5, Ndufs6, Ptges3, Cisd2, Spryd7, Tapt1, Pgp,
Ufm1, Elovl5, Ahcyl1, Ndufs1, mt-Nd1, Aldh6a1, Calr, Insig1, Mospd1, Sdhaf1, LOC683884, LOC100365118, Slc25a20, Sptbn1, Lrrc59, CRA, Acadm, Tmed2, Atp5f1b, Anp32a, Adig, Msrb2, Mlec, Cdc16, Sar1b,
Mpc1, CHP, Suclg2, Immt, Ak3, Atp5pd, Mrpl42, Nucb2, Aldh9a1, Dnajc15, Txnip, Gatd3a, Banf1, Fkbp1a, Sdhc, Yipf4, Camta1, Cav1, Smurf2, Decr2, Scd, Mdh2, Myg1, Comtd1, Col5a3,
Dsp, Mgst2, Ezr, Romo1, Cluh, Cyrib, Lamtor2, Timm23, Slc35a4, Maea, Bnip3, Pcolce, LOC100362824, Bcap31, Rmdn3, Ly6e, Etfdh, Htra3, Vim, Mt1a, Thrsp, Plat, Gosr2, Sdha, Phlda3,
Txnl1, Ndufs7, Ly6c, Uhmk1, Slc39a8, Decr1, Gpd1, Tomm5, Psenen, Slc25a39, Oaz2, Hadhb, Vegfb, Mbp, Serpine1, Etfb, Mrpl37, Pgap2, Mrps25, Srebf1, Eprs1, Angptl4, Ndufc2, Hmgcs1, Glo1,
Ptgr3, Mbd2, Mcrip2, Mcl1, Fabp5, Hnrnpk, Akr1e2, Ccnd2, Ube2j1, Cpt2, Khsrp, Ndufs3, Cdc42, Ndufa12, LHFP, Tmco1, Slc25a11, Clta, Bckdha, Etfrf1, Bckdhb, Bnip3l, Cdip1, Ugp2, Eaf1,
Rock2, Atp6v1a, Tmem140, Cat, Epb41l1, Lpo, Psme2, Tecpr1, Cd36, C1qa, Irf7, Resp18, Ndufa1, Cd81, Rab5if, Coa5, Crot, Agpat3, Il17re, Dpp4, Col12a1, Tkt, Lox, Pdk1, Ddx3x,
Psat1, Txn1, Vcan, Kdr, Acaa2, Pnrc2, Cox6a1, Pigy, Pdpn, Kctd9, Zfas1, Atp5mc1, Star, Ube2m, Bscl2, Bex3, Vcp, Ech1, Postn, Itgb1, Ppp1r1a, Apoe, Gys2, Rxrg, Sdhd,
Fcgrt, Kctd2, Tnc, Anxa2, Gpt, Ptprn, Gstz1, Ppm1l, Hk2, Pcyt1a, Miga2, Mtch2, Jade1, Mrpl35, Ece1, Apmap, Cops5, Hibch, Ppcs, Aacs, Plbd1, Fh, Igfbp6, Hba-a2, Derl1,
Tufm, Aldh1a2, Mc5r, Galnt1, Crip1, Nudt7, Stard7, Gng5, Sts, Ptdss1, Oaz1, Lgals1, Ndufa2, Coa3, Dhrs7b, Mapk14, Tbca, Lman2, Tmbim4, Penk, Ucp2, Cdo1, Agt, Igfbp2, Por,
Nfe2l1, Slc25a1, Pnpla2, Chchd2, Gm2a, Scarb1, Tp53i13, Slc6a4, Nampt, LOC100911030, Sdhb, Tcta, mt-Co2, Pfkfb3, Sorl1, Rap1a, Erap1, Nid2, Ifi27l2a, Plpp1, Wdr45, Lrg1, Igfbp7, Idh1, Ndufv3,
Isca1, Timm8b, Mrpl15, Ephx2, Cox7a2, Ehd2, Cndp2, Iqgap1, Rab18, Gapdh, Ogdh, Glul, Xpnpep1, Uck1, Gsto1, Mrpl41, Mrpl22, Prkar2a, Idh3b, Gaa, Mfn2, Timcc, B2m, Rps24, Copg2,
mt-Co1, Ppia, RT1-CE12, Bsg, mt-Cytb, Selenok, Pck1, Slc7a6, Aifm1, Ypel5, Ldha, Echdc1, Atp5mf, Micos13, Atxn7l3b, M6pr, Ybx3, Ucp3, Ergic2, Ppm1b, Mtx1, Tinagl1, Mrpl49, Pttg1ip, Masp1,
Col6a2, Ftl1, Ndufs2, Ywhag, Uqcc1, Cd164, Uqcr11, Hipk3, Arl4a, Pex19, Vdac2, Gpr146, Ahnak, Bdh1, Cox5a, Slc25a5, Pc, Vwa8, Fabp4, Me1, Slc25a22, Micos10l1, RAB1, Fbln2, Golph3,
Pla2g15, Arid2, Mrpl55, Irs3, Mpnd, Chchd3, Hspe1, Ndufb4, Slc25a10, Atp5me, Atp5mk, Tmbim6, Tmem208, Acat1, Pafah1b2, Paip2, Fat1, Fbln5, Aspa, Lpcat3, Map1lc3a, Ndufb11, Marcks, Psap, Pxmp2,
Acox1, Slc35b4, Cad, Plin4, Ndufs5, Cox7b, C4b, Atp5f1d, Eef1d, Psme4, Phgdh, Cox5b, Sptlc1, Slc27a1, Sod1, Prdx3, Ybx1, Gpx4, Rad23b, Cptp, Lgals8, Cox4i1, Col5a1, Pdhx, Anxa3,
Vps28, Hspd1, Uqcrfs1, Scamp3, Slc25a17, Pim3, Psmb4, Col5a2, Zfp423, Fah, Rapgef5, Slc20a2, Mgll, F3, Atp5f1c, Fnta, Sub1, Cfd, Fam114a1, Itm2b, Ndufb10, Akt2, Ndufa5, Fth1, Ubl5,
Clmp, Marchf5, Psma6, Dlst, Mdh1, Lgr4, Snx3, Psmb2, Gtf2h5, Abcd2, Acy1, Npc2, Fndc1, Ndufb7, Mipep, F2r, Ghitm, Pcyt2, Plac8, Ubqln1, Nckap1, Sparc, Micu2, Tsc22d3, Col4a2,
LOC257642, Serpinf1, Mkrn1, Hras, Ankrd44, Abhd12, Klf9, Laptm4a, Etfa, Ptges2, Ugdh, Abcg1, Eci3, Cox7c, Abhd4, Hspa9, Pde3b, Glrx5, Pigx, Hadh, Ccdc3, Ptp4a1, Aldh3a2, Fads3, Echdc3,
Flcn, Nsmf, Mif, Selenot, Acaca, Stat4, C1qbp, Lamc1, Cidea, Psma2, Tmub2, Cox8a, Mkks, Fdx1, Mocs2, Gpihbp1, Ube2f, Samd9l, Pten, Kgd4, Inpp4a, Esyt1, Ca5b, Depp1, LOC678880,
Psma7, Uqcrq, Hint3, Gpi, Wbp1l, Prxl2a, Yjefn3, Rhoa, Ndufb2, Cpa1, Cpq, Tmem14c, RT1-CE16, Prdx2, Jtb, Ndufa7, Lss, Sqor, Sod3, Slc25a3, Ccn5, Ak2, Atp5mg, Fasn, Idh3a,
Ehhadh, Cyp2b2, Prdx1, Tgoln2, Mmgt1, G6pd, Col1a1, Nus1, Cmbl, Tob2, Pmpca, Sqstm1, S100a11, Ano10, Phyh, Trap1, Hibadh, Pdha1, LOC100909788, Gabarapl2, Htr4, Lipe, Dynll2, Gnai1, Aco1,
C1qc, Mylip, Amotl2, Tmem160, Dolk, Rbp4, Bola3, mt-Nd3, Apoo, Ndufv1, Angptl2, Letmd1, Tma7, LOC100363662, Stk16, Col1a2, Rab6a, Asrgl1, Psmb7, H3f3b, Cab39, Sbsn, Pdhb, Coq9, Vapa,
Sar1a, Plod1, Fgfrl1, Auh, Arln, Pabpc4, Atp5pb, Tnip1, Aldoa, Cpsf4, Ppm1a, Coa8, Ca3, Vdac1, Nfatc4, Mcee, Ndufa11, Ralgapb, Ppp2r5a, Cdc25b, Acsl1, Tpsb2, Atp5po, Cs, Cib1,
Plod2, Prss23, Atf4, Cox6c, Timm17a, Gpam, Lsm3, Qdpr, Mgst3, Col15a1, Podn, P4hb, Fmod, Tmem134, Kcmf1, Pnpla8, Slc25a4, Pcca, Nid1, Srpx, Septin2, Rhoq, Gpc3, Sun2, Atp5f1a,
Mrpl2, Sdc4, Medag, Plekhb2, Acadsb, Rragc, Slfn3, Atp5mc3, Psma5, Vps29, Med25, Nek7, Tpi1, Ifi27, Eef1a1l1, Bphl, Hnrnpu, Cmpk1, Tp53inp2, Bltp2, Dera, Gabarapl1, C8h15orf61, Bgn, Dbi,
Mlycd, Cox16, Rexo2, Coq10b, Ubb, Pdk2, Suclg1, C20h6orf136, Il6st, Igf1, Cxxc5, Ptpn11, Pfkfb1, Tomm7, Psma3l, Gns, Nck2, Nupr1, Septin7, Grpel1

Gene set: pioglitazone rattus norvegicus gpl341 gse21329 chdir
Study: GSE21329
